# 4-hydroxyphenazone-4175

Organism: Homo sapiens
Source: Harmonizome dataset CMAP Signatures of Differentially Expressed Genes for Small Molecules
Set type: small molecule perturbation
Association: gene-small molecule associations by differential expression of gene following small molecule perturbation
Measurement: gene expression by microarray

Increased expression (100):
- CCN3 (cellular communication network factor 3)
- CRB1 (crumbs cell polarity complex component 1)
- ACSM5 (acyl-CoA synthetase medium chain family member 5)
- CLSTN3 (calsyntenin 3)
- MAPK14 (mitogen-activated protein kinase 14)
- EPYC (epiphycan)
- KLF6 (KLF transcription factor 6)
- ZFP36L1 (ZFP36 like 1 zinc finger CCCH-type)
- OGDHL (oxoglutarate dehydrogenase L)
- GSK3A (glycogen synthase kinase 3 alpha)
- PKNOX2 (PBX/knotted 1 homeobox 2)
- MIR9-1HG (MIR9-1 host gene)
- BAX (BCL2 associated X, apoptosis regulator)
- CYP3A5 (cytochrome P450 family 3 subfamily A member 5)
- KMT2A (lysine methyltransferase 2A)
- SELP (selectin P)
- MDFI (MyoD family inhibitor)
- EPHB1 (EPH receptor B1)
- MAFK (MAF bZIP transcription factor K)
- EDNRA (endothelin receptor type A)
- GABRG3 (gamma-aminobutyric acid type A receptor subunit gamma3)
- CHST1 (carbohydrate sulfotransferase 1)
- ADAM22 (ADAM metallopeptidase domain 22)
- ACTC1 (actin alpha cardiac muscle 1)
- KIF5C (kinesin family member 5C)
- BUB1 (BUB1 mitotic checkpoint serine/threonine kinase)
- NEUROG2 (neurogenin 2)
- TCP10L (t-complex 10 like)
- OAS1 (2'-5'-oligoadenylate synthetase 1)
- GBP1 (guanylate binding protein 1)
- CXCL10 (C-X-C motif chemokine ligand 10)
- TBCD (tubulin folding cofactor D)
- SP100 (SP100 nuclear body protein)
- MID1 (midline 1)
- GNA15 (G protein subunit alpha 15)
- SORBS2 (sorbin and SH3 domain containing 2)
- DRC3 (dynein regulatory complex subunit 3)
- NHERF2 (NHERF family PDZ scaffold protein 2)
- OMD (osteomodulin)
- CNTNAP2 (contactin associated protein 2)
- OR2F1 (olfactory receptor family 2 subfamily F member 1)
- NIPAL3 (NIPA like domain containing 3)
- AAK1 (AP2 associated kinase 1)
- POU3F2 (POU class 3 homeobox 2)
- PCDH1 (protocadherin 1)
- KIF21B (kinesin family member 21B)
- ADGRA2 (adhesion G protein-coupled receptor A2)
- AGGF1 (angiogenic factor with G-patch and FHA domains 1)
- TNS1 (tensin 1)
- PURG (purine rich element binding protein G)
- CXCL8 (C-X-C motif chemokine ligand 8)
- OGA (O-GlcNAcase)
- GADD45GIP1 (GADD45G interacting protein 1)
- LILRB3 (leukocyte immunoglobulin like receptor B3)
- RAMP2 (receptor activity modifying protein 2)
- GM2A (ganglioside GM2 activator)
- HAO2 (hydroxyacid oxidase 2)
- MAPK8IP1 (mitogen-activated protein kinase 8 interacting protein 1)
- TSC22D2 (TSC22 domain family member 2)
- FSHB (follicle stimulating hormone subunit beta)
- MAPK11 (mitogen-activated protein kinase 11)
- POFUT1 (protein O-fucosyltransferase 1)
- HFE (homeostatic iron regulator)
- BTN3A1 (butyrophilin subfamily 3 member A1)
- COL8A1 (collagen type VIII alpha 1 chain)
- IGFBP5 (insulin like growth factor binding protein 5)
- PPP1R10 (protein phosphatase 1 regulatory subunit 10)
- GPR85 (G protein-coupled receptor 85)
- IL2RB (interleukin 2 receptor subunit beta)
- CFAP69 (cilia and flagella associated protein 69)
- ERG28 (ergosterol biosynthesis 28 homolog)
- AK1 (adenylate kinase 1)
- SLC7A8 (solute carrier family 7 member 8)
- PIGR (polymeric immunoglobulin receptor)
- TUBB7P (tubulin beta 7 pseudogene)
- IFI6 (interferon alpha inducible protein 6)
- IFITM1 (interferon induced transmembrane protein 1)
- IFI27 (interferon alpha inducible protein 27)
- CRHR2 (corticotropin releasing hormone receptor 2)
- BDKRB1 (bradykinin receptor B1)
- IGHD (immunoglobulin heavy constant delta)
- BTN2A3P (butyrophilin subfamily 2 member A3, pseudogene)
- MED16 (mediator complex subunit 16)
- LAMC2 (laminin subunit gamma 2)
- RIGI (RNA sensor RIG-I)
- SOX10 (SRY-box transcription factor 10)
- RASGRF1 (Ras protein specific guanine nucleotide releasing factor 1)
- TRIM10 (tripartite motif containing 10)
- RAPGEF5 (Rap guanine nucleotide exchange factor 5)
- OAS2 (2'-5'-oligoadenylate synthetase 2)
- ZZEF1 (zinc finger ZZ-type and EF-hand domain containing 1)
- AHSP (alpha hemoglobin stabilizing protein)
- BAZ1B (bromodomain adjacent to zinc finger domain 1B)
- OASL (2'-5'-oligoadenylate synthetase like)
- CMKLR2 (chemerin chemokine-like receptor 2)
- KLK13 (kallikrein related peptidase 13)
- IKZF2 (IKAROS family zinc finger 2)
- IFIT1 (interferon induced protein with tetratricopeptide repeats 1)
- ATP10B (ATPase phospholipid transporting 10B (putative))
- NR2E3 (nuclear receptor subfamily 2 group E member 3)

Decreased expression (99):
ABCA7, ACADSB, ADGRE1, ADGRE5, ADH7, ALPK1, ARC, ARHGDIB, ATG10, ATP8B2, AXIN1, C14orf93, C1orf159, C1orf54, C3, C5AR1, CAMK4, CD82, CEMIP, CLSTN2, CNTNAP1, CPB2, CRYBB2P1, CUZD1, CXADR,
CYP26A1, DAGLA, DCBLD2, DLK2, DNAJA4, DNAL4, FBXL7, FBXO2, FBXW4P1, FGF23, FOXI1, FSCN1, FSCN3, GFI1, GNG4, GRB7, GSTT4, HEY2, HROB, INHA, IRAK4, ITIH2, KCNMB1, KCNN1, KEL,
KLF3, KREMEN2, LHX3, LIN7B, LINC00597, LOC729164, LY6G6C, MADCAM1, MAGEA3, MICAL1, MVP, MX1, N4BP2L2-IT2, NAA80, NOS1AP, NT5DC3, OR2S2, PARG, PCDHGB5, PLEKHA2, PLEKHM2, PLXNB3, PMCHL1, PRAMEF11, RAB3IL1,
RNF122, SCN10A, SEMA3G, SLC16A4, SLC17A2, SLC43A1, SLC7A9, SPTA1, TAS2R4, TCN1, TH, TMCC2, TMEM62, TMLHE, VIPR1, WDR25, WDR33, WDR62, WNT10B, ZBTB22, ZNF204P, ZNF230, ZNF76, ZNF8
